# CRCGN017_MCF10A.TP53.M_24H:N09

Organism: Homo sapiens
Source: Harmonizome dataset Carcinogenome Chemical Perturbation Carcinogenicity Signatures
Set type: small molecule perturbation
Association: gene-small molecule perturbation associations by differential expression of gene following small molecule perturbation
Measurement: gene expression by L1000 assay

ethylbenzene 11.14 um perturbation at 24 h in MCF10A.TP53.M (Carcinogenome)

Increased expression (55):
- RELB (RELB proto-oncogene, NF-kB subunit)
- MAMLD1 (mastermind like domain containing 1)
- CLNS1A (chloride nucleotide-sensitive channel 1A)
- PRKCH (protein kinase C eta)
- FBXL12 (F-box and leucine rich repeat protein 12)
- RSF1 (remodeling and spacing factor 1)
- EMSY (EMSY transcriptional repressor, BRCA2 interacting)
- UVRAG (UV radiation resistance associated)
- EPHB2 (EPH receptor B2)
- CAPN5 (calpain 5)
- NARS2 (asparaginyl-tRNA synthetase 2, mitochondrial)
- CPOX (coproporphyrinogen oxidase)
- ZNF227 (zinc finger protein 227)
- REL (REL proto-oncogene, NF-kB subunit)
- H2AJ (H2A.J histone)
- LGSN (lengsin, lens protein with glutamine synthetase domain)
- PKN1 (protein kinase N1)
- NFE2L3 (NFE2 like bZIP transcription factor 3)
- UGT8 (UDP glycosyltransferase 8)
- CSF2RA (colony stimulating factor 2 receptor subunit alpha)
- HHLA2 (HHLA2 member of B7 family)
- SH3TC1 (SH3 domain and tetratricopeptide repeats 1)
- DOCK1 (dedicator of cytokinesis 1)
- MFSD6 (major facilitator superfamily domain containing 6)
- PLA2G4A (phospholipase A2 group IVA)
- FADD (Fas associated via death domain)
- GUCY2C (guanylate cyclase 2C)
- PLCE1 (phospholipase C epsilon 1)
- LRAT (lecithin retinol acyltransferase)
- THAP12 (THAP domain containing 12)
- LY75-CD302 (LY75-CD302 readthrough)
- FGFR4 (fibroblast growth factor receptor 4)
- SULT1E1 (sulfotransferase family 1E member 1)
- MTM1 (myotubularin 1)
- CALML4 (calmodulin like 4)
- CD101 (CD101 molecule)
- ZXDC (ZXD family zinc finger C)
- WFDC1 (WAP four-disulfide core domain 1)
- PTPN9 (protein tyrosine phosphatase non-receptor type 9)
- ITK (IL2 inducible T cell kinase)
- TNFAIP8L2-SCNM1 (TNFAIP8L2-SCNM1 readthrough)
- HNF4G (hepatocyte nuclear factor 4 gamma)
- ARHGEF17 (Rho guanine nucleotide exchange factor 17)
- ENTPD1 (ectonucleoside triphosphate diphosphohydrolase 1)
- ALG8 (ALG8 alpha-1,3-glucosyltransferase)
- LONRF3 (LON peptidase N-terminal domain and ring finger 3)
- AAMDC (adipogenesis associated Mth938 domain containing)
- MEAK7 (MTOR associated protein MEAK7)
- IL2RA (interleukin 2 receptor subunit alpha)
- CCR7 (C-C motif chemokine receptor 7)
- SIRPG (signal regulatory protein gamma)
- SLC4A1 (solute carrier family 4 member 1 (Diego blood group))
- GPA33 (glycoprotein A33)
- ANKRD40CL (ANKRD40 C-terminal like)
- MEP1A (meprin A subunit alpha)

Decreased expression (10):
- VAT1 (vesicle amine transport 1)
- DSG2 (desmoglein 2)
- RNF167 (ring finger protein 167)
- GDF15 (growth differentiation factor 15)
- FABP5 (fatty acid binding protein 5)
- IFRD2 (interferon related developmental regulator 2)
- SSNA1 (SS nuclear autoantigen 1)
- FASN (fatty acid synthase)
- SRMS (src-related kinase lacking C-terminal regulatory tyrosine and N-terminal myristylation sites)
- ALDH7A1 (aldehyde dehydrogenase 7 family member A1)
